Organism: Homo sapiens
Source: Harmonizome dataset LINCS L1000 CMAP Signatures of Differentially Expressed Genes for Small Molecules
Set type: small molecule perturbation
Association: gene-small molecule associations by differential expression of gene following small molecule perturbation
Measurement: gene expression by L1000 assay

Increased expression (32):
- COL5A1 (collagen type V alpha 1 chain)
- BST2 (bone marrow stromal cell antigen 2)
- STEAP1 (STEAP family member 1)
- DDX60 (DExD/H-box helicase 60)
- MPPED2 (metallophosphoesterase domain containing 2)
- IQGAP2 (IQ motif containing GTPase activating protein 2)
- THBS1 (thrombospondin 1)
- IFI16 (interferon gamma inducible protein 16)
- P3H2 (prolyl 3-hydroxylase 2)
- ZFP36L2 (ZFP36 like 2 zinc finger CCCH-type)
- GLIPR1 (GLI pathogenesis related 1)
- PIR (pirin)
- LPL (lipoprotein lipase)
- NEFH (neurofilament heavy chain)
- DPYD (dihydropyrimidine dehydrogenase)
- XAF1 (XIAP associated factor 1)
- 1060P11.3
- TGFBR2 (transforming growth factor beta receptor 2)
- FGFR3 (fibroblast growth factor receptor 3)
- S100A9 (S100 calcium binding protein A9)
- F2RL1 (F2R like trypsin receptor 1)
- SRGN (serglycin)
- IFI6 (interferon alpha inducible protein 6)
- ARG2 (arginase 2)
- IL6ST (interleukin 6 cytokine family signal transducer)
- GNA15 (G protein subunit alpha 15)
- LAMB1 (laminin subunit beta 1)
- HERC5 (HECT and RLD domain containing E3 ubiquitin protein ligase 5)
- HMOX1 (heme oxygenase 1)
- S100A8 (S100 calcium binding protein A8)
- EMP3 (epithelial membrane protein 3 (MAM blood group))
- GSTM3 (glutathione S-transferase mu 3)

Decreased expression (33):
- ARID4B (AT-rich interaction domain 4B)
- CENPE (centromere protein E)
- CHAC1 (ChaC glutathione specific gamma-glutamylcyclotransferase 1)
- CLDN3 (claudin 3)
- COL3A1 (collagen type III alpha 1 chain)
- CRIP1 (cysteine rich protein 1)
- CRIP2 (cysteine rich protein 2)
- DHRS2 (dehydrogenase/reductase 2)
- DOCK4 (dedicator of cytokinesis 4)
- DUSP6 (dual specificity phosphatase 6)
- EIF5 (eukaryotic translation initiation factor 5)
- FAM13A (family with sequence similarity 13 member A)
- HLA-DQA1 (major histocompatibility complex, class II, DQ alpha 1)
- IGHM (immunoglobulin heavy constant mu)
- JPT1 (Jupiter microtubule associated homolog 1)
- KRT7 (keratin 7)
- LSR (lipolysis stimulated lipoprotein receptor)
- MAPK6 (mitogen-activated protein kinase 6)
- MYO5C (myosin VC)
- OAT (ornithine aminotransferase)
- OXA1L (OXA1L mitochondrial inner membrane insertase)
- PCNA (proliferating cell nuclear antigen)
- PIP (prolactin induced protein)
- POLG2 (DNA polymerase gamma 2, accessory subunit)
- PROM1 (prominin 1)
- PSMD10 (proteasome 26S subunit, non-ATPase 10)
- SCG5 (secretogranin V)
- SERPINB2 (serpin family B member 2)
- SYBU (syntabulin)
- TFPI2 (tissue factor pathway inhibitor 2)
- TUBA1A (tubulin alpha 1a)
- TXNDC9 (thioredoxin domain containing 9)
- UBE3C (ubiquitin protein ligase E3C)

Set: BRD-K56111351_-666_MCF7_6.0_h_10.0_um
